# Supplemental, PMC5137381 (Tablesupplemental)

Organism: Homo sapiens
Source: Enrichr library Table Mining of CRISPR Studies
Set type: hits from tables of published CRISPR screens

Genes (425):
ERV1, TOMM20, PSAP, PGK1, MAL2, PMR1, SMARCA4, ACVR1, MTF2, LMNA, DBR1, SSB1, RIA1, TIMM13, TYW2, RPL5, GIT2, GPX2, ASH2, SLC25A19, USO1, PRR2, TRX-CAT1-2, SLF1, GINS4,
MDN1, KPNA2, MCT1, SDHA, RPS13, MYOZ3, NCKAP1L, LIP1, GSTP1, SUPT16H, GPD2, RPL23A, RPL12, CYC1, SERPINH1, PDX1, ABCE1, STIP1, FMO1, AHSA1, IL4I1, FUS, PEX12, CSP2, PHB1,
TAL1, ALS3, SCARA3, HPSE2, RPS3, PDIA6, STV1, RPL6, PRSS3P2, PTK2, MED27, CCN1, ARPC1A, PDK2, RAE1, KDM5B, VPS35, NRG1, ORC4, RPS5, MED10, RPS18, MT-ND2, ANO1, FAD1,
SPG11, ISCA1, TRPV5, PMM1, RPL7, RPS24, GSTA2, PWP2, WDR12, ATP6V1G2, SRSF5, ARG1, IDH1, WDR36, RFC5, SIM1, RPL30, PEX13, PEX5, MED31, CSH1, FTH1, TPK1, POLR2H, MIF2,
DNAJC19, SSH1, SETX, PMM2, MVD, ALG8, ORM1, ABCB1, EMC9, TERT, RIC1, CWC22, GIN1, TIMM50, LGALS4, ALS2, COPS5, PGA5, MIR1, NPR2, STN1, RPL28, BNIP1, TRIM13, BCR,
ISCA2, CTF1, TPI1, CELA1, AURKB, PIK3R4, CKS1BP7, ALT1, CDC37, HSPD1, WBP1, FAU, NIP7, MCM2, PCK1, GBP2, LAP3, PCL1, ARL1, PPT1, CNOT8, PROK2, THA1P, TSR2, PPR1,
MLST8, RPS15, NR1I4, NAP1L3, AOX2P, HSP90AA1, PIGQ, ZMPSTE24, SRF, RPL11, PDB1, MTM1, OGG1, ETF1, MAK16, PHR1, ACSL1, RPS12, CRP1, ADH1A, MT-ND6, ARL3, COX19, ADH1B, RO60,
RPL39, SCP1, FEN1, CDC73, RYBP, CCDC174, PRM1, TEAD2, MDH1, RRP8, AGO1, VPS11, PAM16, NOL6, RPS21, ACE2, TEX11, ACO1, SRRT, COQ3, RGS2, SENP3, RAD9A, POLR1H, RIMS2,
NLRP12, RAC1, WNT1, SLC5A7, RPL25, RCC1, SERTAD3, RPS10, TRIM59, SH2D3A, MT-ATP8, FAR1, MOGS, AOC1, MT-CO1, TRY4, ZPR1, POT1, ERGIC3, NAA20, UBE2H, RAD18, MOCS3, MON2, AICDA,
DPH3, SIT1, MT-ND4, ACAN, DNAJB9, RFX1, NR4A2, MT-ATP6, UTP20, EIF3B, DNAJC14, STARD7, RPS20, FUS1, PIN3, MTFMT, DIM1, GLO1, GLRX, PGM2, AGTPBP1, RPF1, RABAC1, BYSL, COX17,
BUB3, MEAF6, RFC1, TRPV6, PARM1, RPL18, GIT1, DRG1, CST5, MTO1, RPL3, XPR1, GABARAPL2, NUBP1, ATX1, HAGH, ERV9-1, GSX2, CNTROB, RPS27, COQ6, VPS28, GGTA2P, DEGS1, RPL29,
SGD1, SPO11, PSF1, CDR2, ACS2, RAM2, EFTUD2, PRK1, AHSA2P, CFHR1, PADI1, AFG1L, EXOC4, MED20, LIG1, CACNA1A, DUSP11, DUS2, HAT1, DPM1, ALG12, ZNHIT3, PSMD9, ALP1, TAFAZZIN,
ADH4, RPL32, RPL27A, BMS1, SART1, RPL13, UBA1, FBP1, CFL2, SULT1A2, APEX2, RPN1, AIRE, RPL10A, CDC6, RAD54B, PLCG1, MALT1, GAD1, HHATL, XPO1, PTH1, THRB, PRY, PMI1,
PPP1R7, PRSS3P1, NSF, PUS7, MT-ND5, MT-ND1, PTBP3, ECI1, SAP30, STK25, COG4, CTU2, PSPC1, ESA1, UPRT, S100A4, SOD1, DCLRE1A, COX11, RPS17P3, RTF1, MRPL3, PREB, HMS1, RNR3,
CD248, SLC25A4, RPLP0, MRPL33, NPLOC4, SLC25A33, SSR1, TRX2, UBC4, SLC13A4, MT-CO2, DNAJB1, MT-ND3, TRAPPC6A, CD8A, MSMO1, PSORS1C2, CASD1, RPL38, SOD3, SLU7, MNS1, AQP9, RPL10, NR1I3,
CLPB, DDX19B, MORF4, TPSAB1, RPL14, RAD51, ST8SIA4, AMN1, PEX6, TRX1, TRAPPC1, CMKLR2, RFX2, GPX3, CRL1, COPG2IT1, FGFR3, NUTF2, RPL35, ARV1, SLC31A2, ATF1, SDHB, LMO1, ECE1,
RNF20, ADI1, TRAPPC2, CDR1, CSP1, NCR1, MED16, LAT1, CTSC, FMO2, SPB1, DRS1, CYP1A1, DEFA1, MSH3, GSTM1, SPOP, RRP15, ACOT7, KCNA1, IPPK, TIMM22, ACTL6A, SEC13, LIP2

Study: PMC5137381
